Pyr1-Apelin-13
Homo sapiens, Enrichr library Proteomics Drug Atlas 2023

Set type: proteins whose abundance changes after treatment with a compound
Resource: https://www.nature.com/articles/s41587-022-01539-0

Up-regulated or higher (147):
ABCA12, ALKBH6, ANKS6, AP1S2, ARHGEF26, AZIN1, BDP1, BLZF1, CADPS, CALU, CARD8, CCDC28A, CCDC57, CCNB1, CCNE2, CCNF, CDC25B, CDCA3, CDK10, CENPT, CNNM1, COA5, COMMD5, COPRS, COPZ1,
CPA4, CPEB2, DCAF12, DEDD, DEPDC7, DISP2, DKK1, DNAJA1, DNAJB5, DXO, EHF, EIF3C, F3, FBXO41, FBXO44, FGD1, FGD6, G2E3, GATA2, GEN1, GK5, GPN2, GTSF1, HERPUD1, HINT3,
HNRNPA1, HOXA9, HSPA1L, IFI30, ITGB8, KCTD5, KIAA0586, KLF13, KLHDC8B, KLHL21, LYRM7, MAGEA12, MAGEF1, MANEAL, MCPH1, MIDN, MIF4GD, MIGA2, MINDY2, MSX1, MTBP, NADK, NAV2, NBPF20, NDUFA3,
NRIP1, ODC1, ODF2L, OGG1, PABPC1, PARD6G, PES1, PHLPP2, PIGX, PIP, PITX1, PNKD, POLQ, POLR2D, POLR2L, POLR3K, POM121C, PPP1R15B, PRELID3B, RABGGTB, RARG, RCAN3, RFLNB, RGN, RIC1,
RILPL2, RMI2, RNASEH1, RNF8, RPP25, SAMD12, SASH1, SATB1, SCARA3, SCLT1, SEMA4F, SGK3, SHROOM1, SLC16A10, SLF1, SMIM26, SMPD1, SNAI1, SPAG5, SUSD1, SYTL3, TAOK2, TCP11L1, TFAP2E, THAP11,
THEMIS2, TMEM62, TMEM9, TNFAIP1, TNIP2, TRNP1, TSLIG3C, TXNL4B, YAF2, ZC3HAV1, ZDHHC23, ZFP1, ZIC5, ZMAT5, ZMIZ2, ZNF100, ZNF124, ZNF296, ZNF669, ZNF696, ZNF729, ZNF778

Down-regulated or lower (143):
KIAA0513, LRRK2, ECHDC3, STMN2, TYMP, SLC26A11, QPCTL, TMEM59, KLK7, NOTCH3, TMEM184B, SMIM19, SERPINE1, TOMM5, TMPO, HM13, EPB41L1, SLC6A9, NEO1, ZNF319, GID4, ANKEF1, ZDHHC2, TBX3, ADIRF,
ZNF624, H1-0, IGFBP3, PLD3, LMBRD1, PCK2, SNTB1, TMEM200A, MYH3, DOCK10, EMB, MCOLN1, S100A14, FTH1, FAM171A1, GPT2, NDFIP2, SYTL1, ABCA3, ZNF160, BLOC1S5, TSPAN3, DCTPP1, IGFBP5, PLCB4,
PPCDC, ABCC9, NCOA7, CCND3, SLC38A1, HBA1, RNF13, ADGRV1, RNF149, HMGN5, TMEM231, PAQR4, GLRX, CTHRC1, IKBKG, ARHGEF3, FURIN, SBNO2, PTPRB, DYSF, STARD13, RBM47, SCARB2, FTL, APOBEC3G,
TK2, SLC6A17, TXN2, FN1, METTL25, TNFRSF10B, ZHX2, ABLIM3, PPP1R3D, PDCD4, HSCB, S100A6, ZFP90, MT2A, PDE9A, UNKL, GUCD1, TNFRSF12A, ACTN3, ATP6V1F, HPCAL1, ZNF384, EIF4EBP2, UBXN2A, CBR1,
UBE2G2, DBI, SLC1A4, TMSB10, MARK4, TMEM184C, NR4A2, NCOA4, BCDIN3D, WARS2, ABCD1, MISP3, TNFRSF10D, RAB33B, ABCC10, PTK6, GDF15, PLEKHF1, NENF, ASNS, HEXIM2, ITM2C, KMT2B, ACSM3, AMOTL1,
SPPL2A, SLC49A4, ADCK5, NIBAN1, ADGRF1, SERPINB8, SPPL2B, CD63, NRP1, WHR1, RHBDD1, ZNF16, MSRB2, YAP1, LGALS1, PLPP3, YBEY, DNPH1
